Organism: Homo sapiens
Source: Harmonizome dataset Tahoe Therapeutics Tahoe 100M Perturbation Atlas
Set type: drug perturbation
Association: gene-drug perturbation associations by differential expression of gene following drug perturbation
Measurement: gene expression by RNA-seq

Increased expression (100):
LMO7 HSP90B1 DNAJC3 SMAD3 HSPA5 MBNL2 TSC22D1 PDIA3 P4HB CANX VMP1 MCTP1 COG6 SEC31A GFPT1 ITGA2 PABPC1 HM13 ARIH1 TMEM65 SPTBN1 GOLGB1 COPA SEC24D SEC24A
LRCH1 ERN1 ACBD3 CALR AKAP9 AHI1 B4GALT5 SPAG9 MGAT5 GOLGA4 DSCAM HDLBP MORF4L2 P4HA1 SUCO PIBF1 HSP90AB1 CALU TOP1 DCBLD2 UBL3 UBR2 DIS3 SIPA1L2 IRF1
ZSWIM6 BAIAP2L1 SEPTIN9 CXCL8 SRRM2 SAMD4A RFFL GULP1 FOSB PGM3 PDIA6 PIK3C2A PPP1R15A SRP54 CDHR2 HIVEP2 HERC4 PDXDC1 ERO1A PJA2 MAP3K5 ZC3H11A DST TSC22D2 EIF2AK3
MON2 IQGAP1 MYO1E ZBTB43 ERLEC1 UFM1 HYOU1 CTNNB1 TTC3 EFNB2 SSR1 USP53 FNDC3A AGR2 FNIP1 KYNU BCLAF1 DIP2B ARF4 PCBP2 KLHL24 AKAP13 SEC22A NPM1 ERRFI1

Decreased expression (100):
- EPSTI1 (epithelial stromal interaction 1)
- RNF213 (ring finger protein 213)
- STAT1 (signal transducer and activator of transcription 1)
- TPT1 (tumor protein, translationally-controlled 1)
- PARP14 (poly(ADP-ribose) polymerase family member 14)
- XAF1 (XIAP associated factor 1)
- RIGI (RNA sensor RIG-I)
- MX1 (MX dynamin like GTPase 1)
- ARHGAP26 (Rho GTPase activating protein 26)
- SP100 (SP100 nuclear body protein)
- STS (steroid sulfatase)
- GMDS (GDP-mannose 4,6-dehydratase)
- MX2 (MX dynamin like GTPase 2)
- NPSR1 (neuropeptide S receptor 1)
- ZMYND8 (zinc finger MYND-type containing 8)
- LYZ (lysozyme)
- RABGAP1L (RAB GTPase activating protein 1 like)
- IFIT3 (interferon induced protein with tetratricopeptide repeats 3)
- PTMA (prothymosin alpha)
- VCL (vinculin)
- RSAD2 (radical S-adenosyl methionine domain containing 2)
- HLA-B (major histocompatibility complex, class I, B)
- TSHZ2 (teashirt zinc finger homeobox 2)
- SYNE2 (spectrin repeat containing nuclear envelope protein 2)
- PRKCA (protein kinase C alpha)
- IFI6 (interferon alpha inducible protein 6)
- PMP22 (peripheral myelin protein 22)
- DDX60 (DExD/H-box helicase 60)
- PARP4 (poly(ADP-ribose) polymerase family member 4)
- IFIT2 (interferon induced protein with tetratricopeptide repeats 2)
- PLA2G2A (phospholipase A2 group IIA)
- EGLN3 (egl-9 family hypoxia inducible factor 3)
- MUC20 (mucin 20, cell surface associated)
- SSH2 (slingshot protein phosphatase 2)
- NAALADL2 (N-acetylated alpha-linked acidic dipeptidase like 2)
- DDX60L (DExD/H-box 60 like)
- C6orf132 (chromosome 6 open reading frame 132)
- H1-0 (H1.0 linker histone)
- ANKRD10 (ankyrin repeat domain 10)
- MACC1 (MET transcriptional regulator MACC1)
- OAS1 (2'-5'-oligoadenylate synthetase 1)
- EIF2AK2 (eukaryotic translation initiation factor 2 alpha kinase 2)
- NCKAP5 (NCK associated protein 5)
- OAS2 (2'-5'-oligoadenylate synthetase 2)
- TNFSF10 (TNF superfamily member 10)
- APOL1 (apolipoprotein L1)
- IFIH1 (interferon induced with helicase C domain 1)
- PLSCR1 (phospholipid scramblase 1)
- MECOM (MDS1 and EVI1 complex locus)
- CHST11 (carbohydrate sulfotransferase 11)
- RAD51B (RAD51 paralog B)
- ETV6 (ETS variant transcription factor 6)
- ERBIN (erbb2 interacting protein)
- MAML2 (mastermind like transcriptional coactivator 2)
- ACTG1 (actin gamma 1)
- CSTPP1 (centriolar satellite-associated tubulin polyglutamylase complex regulator 1)
- EPB41L1 (erythrocyte membrane protein band 4.1 like 1)
- GCC2 (GRIP and coiled-coil domain containing 2)
- DGKH (diacylglycerol kinase eta)
- LPP (LIM domain containing preferred translocation partner in lipoma)
- TRIO (trio Rho guanine nucleotide exchange factor)
- RPL7L1 (ribosomal protein L7 like 1)
- TBC1D22A (TBC1 domain family member 22A)
- SAMD9 (sterile alpha motif domain containing 9)
- NCOA7 (nuclear receptor coactivator 7)
- IFI27 (interferon alpha inducible protein 27)
- MUC13 (mucin 13, cell surface associated)
- EXT1 (exostosin glycosyltransferase 1)
- ZNFX1 (zinc finger NFX1-type containing 1)
- ATP10B (ATPase phospholipid transporting 10B (putative))
- IGFBP3 (insulin like growth factor binding protein 3)
- SAMD9L (sterile alpha motif domain containing 9 like)
- PTGR1 (prostaglandin reductase 1)
- LIMA1 (LIM domain and actin binding 1)
- TRIM56 (tripartite motif containing 56)
- APOL6 (apolipoprotein L6)
- IGF1R (insulin like growth factor 1 receptor)
- HCN1 (hyperpolarization activated cyclic nucleotide gated potassium channel 1)
- RPL35A (ribosomal protein L35a)
- NT5C3A (5'-nucleotidase, cytosolic IIIA)
- PTK2 (protein tyrosine kinase 2)
- JUN (Jun proto-oncogene, AP-1 transcription factor subunit)
- DOCK1 (dedicator of cytokinesis 1)
- NT5C2 (5'-nucleotidase, cytosolic II)
- OASL (2'-5'-oligoadenylate synthetase like)
- SAMD12 (sterile alpha motif domain containing 12)
- IFI16 (interferon gamma inducible protein 16)
- HLA-C (major histocompatibility complex, class I, C)
- ABCA1 (ATP binding cassette subfamily A member 1)
- CATSPERB (catsper channel auxiliary subunit beta)
- TM4SF1 (transmembrane 4 L six family member 1)
- SLC12A2 (solute carrier family 12 member 2)
- LLGL2 (LLGL scribble cell polarity complex component 2)
- MICU2 (mitochondrial calcium uptake 2)
- LAP3 (leucine aminopeptidase 3)
- SLC38A1 (solute carrier family 38 member 1)
- SNTB1 (syntrophin beta 1)
- SORBS1 (sorbin and SH3 domain containing 1)
- PARP9 (poly(ADP-ribose) polymerase family member 9)
- LY6E (lymphocyte antigen 6 family member E)

Set: ULK-101_COLO 205
ULK-101 perturbation in COLO 205 cell line (Tahoe Therapeutics)
